norethisterone
Homo sapiens, DSigDB

Evidence: expression signature from Connectivity Map microarrays

Up in MCF7 cells (4):
- C8orf44-SGK3 (C8orf44-SGK3 readthrough)
- EGR3 (early growth response 3)
- MYBL1 (MYB proto-oncogene like 1)
- SGK3 (serum/glucocorticoid regulated kinase family member 3)

Up in PC3 cells (18):
EEF1D, EEF1E1, ENO1, HSP90B1, IFI44, IFI6, IFIT1, IFITM1, IRF9, KMO, MCL1, MX1, NUCKS1, OAS1, OASL, PGK1, RPAIN, ST3GAL6
